Organism: Homo sapiens
Source: Harmonizome dataset CMAP Signatures of Differentially Expressed Genes for Small Molecules
Set type: small molecule perturbation
Association: gene-small molecule associations by differential expression of gene following small molecule perturbation
Measurement: gene expression by microarray

Increased expression (98):
- PLCL2 (phospholipase C like 2)
- TNPO2 (transportin 2)
- PID1 (phosphotyrosine interaction domain containing 1)
- RAB6B (RAB6B, member RAS oncogene family)
- CT55 (cancer/testis antigen 55)
- CYP3A5 (cytochrome P450 family 3 subfamily A member 5)
- APBB2 (amyloid beta precursor protein binding family B member 2)
- S100A8 (S100 calcium binding protein A8)
- PCDHB11 (protocadherin beta 11)
- HSPB3 (heat shock protein family B (small) member 3)
- PRDM1 (PR/SET domain 1)
- PAOX (polyamine oxidase)
- DUSP1 (dual specificity phosphatase 1)
- PKP2 (plakophilin 2)
- NF1 (neurofibromin 1)
- DOCK9 (dedicator of cytokinesis 9)
- PFKFB2 (6-phosphofructo-2-kinase/fructose-2,6-biphosphatase 2)
- NOTCH3 (notch receptor 3)
- CACNB1 (calcium voltage-gated channel auxiliary subunit beta 1)
- RAB6A (RAB6A, member RAS oncogene family)
- CRYBG2 (crystallin beta-gamma domain containing 2)
- ELK3 (ETS transcription factor ELK3)
- SNAPC2 (small nuclear RNA activating complex polypeptide 2)
- PATZ1 (POZ/BTB and AT hook containing zinc finger 1)
- LILRB3 (leukocyte immunoglobulin like receptor B3)
- ATP8A2 (ATPase phospholipid transporting 8A2)
- SAG (S-antigen visual arrestin)
- RASGRP2 (RAS guanyl releasing protein 2)
- SPPL2B (signal peptide peptidase like 2B)
- TBXT (T-box transcription factor T)
- GRPR (gastrin releasing peptide receptor)
- CD1E (CD1e molecule)
- PPARA (peroxisome proliferator activated receptor alpha)
- MET (MET proto-oncogene, receptor tyrosine kinase)
- ADORA1 (adenosine A1 receptor)
- TTC38 (tetratricopeptide repeat domain 38)
- SSX3 (SSX family member 3)
- ZNF236 (zinc finger protein 236)
- SLC7A8 (solute carrier family 7 member 8)
- ZRSR2P1 (ZRSR2 pseudogene 1)
- BCO1 (beta-carotene oxygenase 1)
- POU5F1B (POU class 5 homeobox 1B)
- CCDC71 (coiled-coil domain containing 71)
- P2RX7 (purinergic receptor P2X 7)
- ZNF335 (zinc finger protein 335)
- CRP (C-reactive protein)
- LYZL6 (lysozyme like 6)
- ALOX12 (arachidonate 12-lipoxygenase, 12S type)
- RARA (retinoic acid receptor alpha)
- GNA15 (G protein subunit alpha 15)
- TMLHE (trimethyllysine hydroxylase, epsilon)
- ERC1 (ELKS/RAB6-interacting/CAST family member 1)
- ADGB (androglobin)
- PSCA (prostate stem cell antigen)
- CLEC3B (C-type lectin domain family 3 member B)
- SYNPO (synaptopodin)
- FSCN3 (fascin actin-bundling protein 3)
- PCDHGA8 (protocadherin gamma subfamily A, 8)
- LDB2 (LIM domain binding 2)
- CFB (complement factor B)
- AFF1 (ALF transcription elongation factor 1)
- ELAVL3 (ELAV like RNA binding protein 3)
- CLEC1A (C-type lectin domain family 1 member A)
- CNTNAP2 (contactin associated protein 2)
- TBC1D2 (TBC1 domain family member 2)
- RUNDC3A (RUN domain containing 3A)
- VWA5A (von Willebrand factor A domain containing 5A)
- PPARD (peroxisome proliferator activated receptor delta)
- ZNF646 (zinc finger protein 646)
- EPN1 (epsin 1)
- CTSZ (cathepsin Z)
- ST6GAL1 (ST6 beta-galactoside alpha-2,6-sialyltransferase 1)
- DIO2 (iodothyronine deiodinase 2)
- PEG10 (paternally expressed 10)
- STAB2 (stabilin 2)
- BLTP1 (bridge-like lipid transfer protein family member 1)
- GRIK5 (glutamate ionotropic receptor kainate type subunit 5)
- PPP1R12B (protein phosphatase 1 regulatory subunit 12B)
- TRIO (trio Rho guanine nucleotide exchange factor)
- GRIP2 (glutamate receptor interacting protein 2)
- PRAMEF12 (PRAME family member 12)
- COL6A1 (collagen type VI alpha 1 chain)
- TPP1 (tripeptidyl peptidase 1)
- DRD1 (dopamine receptor D1)
- LINC00652 (long independently transcribed non-coding RNA 652)
- NUDT7 (nudix hydrolase 7)
- GPER1 (G protein-coupled estrogen receptor 1)
- CALCR (calcitonin receptor)
- CHI3L1 (chitinase 3 like 1)
- GARNL3 (GTPase activating Rap/RanGAP domain like 3)
- BCL11A (BCL11 transcription factor A)
- ATP10A (ATPase phospholipid transporting 10A (putative))
- JCAD (junctional cadherin 5 associated)
- ING2 (inhibitor of growth family member 2)
- MAL (mal, T cell differentiation protein (MAL blood group))
- TNFRSF4 (TNF receptor superfamily member 4)
- SSPN (sarcospan)
- TFDP3 (transcription factor Dp family member 3)

Decreased expression (100):
MUC3A, MICOS10P1, DGKQ, MAP3K1, PTPRS, TTLL1, RPH3A, FBXO2, SLC25A23, MTCP1, PEX26, NALF1, IFI6, CBL, DENND4A, MICAL1, PLXNB3, SLC2A11, KCNN1, FLJ11710, ABCB8, ZSWIM1, C10orf95, JHY, IFT54,
FILIP1L, SYNC, SEC14L5, MUC6, MEGF6, KCNN2, NECTIN3, C8ORF60, ITGA10, EMSY, SIPA1, H1-3, CIDEC, SLC52A1, GRAMD1C, CACNA1H, HSD17B11, NLRX1, POU4F2, GAN, HERC5, ALS2CL, VPS9D1, CYP2W1, APBB3,
GADD45G, SCN1B, ITGA3, FADS2, KREMEN2, LMNB1, OAS1, ITPKB, SERPINA5, CALML5, TAS2R10, RORC, EPHX2, LINC00597, TUBA4B, KHDRBS3, EN2, AOC2, CCDC85C, GPR143, ZNF623, MX2, TDRD1, GPR157, ZNF552,
BHLHE41, FBXL8, MYL12A, NEUROD1, ZNF747, TMEM120B, ETV6, NKX3-2, RNF125, SLC6A14, CENPQ, IFIT1, ACAD10, ADCY7, SERPINE2, CNTN1, QPCTL, APLP1, ERN1, ERCC6, CDHR2, CFAP45, ZNF480, HYAL3, SPRR2B

Set: vancomycin-4423
